Organism: Homo sapiens
Source: Enrichr library LINCS L1000 Chem Pert
Set type: genes differentially expressed after treatment with a drug or compound
Resource: https://clue.io/

Up-regulated or higher (119):
ALG12, NR2F6, KLK13, APOBEC3A, ZWILCH, TCP11L1, IMPG1, HNRNPL, GAS8-AS1, CPD, EID1, PNLIPRP2, CLOCK, COX7C, APOE, WFDC8, BTD, BAHCC1, PDIA6, ENSA, TANK, ALDH3A2, ZBTB24, AKAP17A, GNG5,
LGR4, HLA-DQB1, BTBD3, IDH3G, IFNA14, AKR1A1, DGUOK, CCND2, BCKDHB, CILP, TCF12, ELK3, NTRK3, PMPCA, CDH6, ABCE1, ETF1, CCL17, IGSF3, EI24, ADCK2, APOA1, IGHM, C2CD2L, RADX,
TBC1D1, NPR2, TJP1, BCL6, ITIH4, KARS1, PSMB4, CYP1A2, ITGB5, ALPK1, SYNRG, HBB, CYP2E1, DECR2, CDC45, COPZ1, DOCK9, CLU, AFF1, TAF1D, KCND3, MIR9-1HG, KIF18B, AMDHD2, IGFALS,
PRR16, OR10J1, NRXN2, PTPRC, DDAH1, ISG20L2, C2orf68, CEP68, POU4F2, CCDC81, IGFBP2, MIA2, PLCE1, LAPTM5, PPAN, GPR85, ID4, C3orf18, PTN, TCF3, SLC26A1, CNGA1, LIG3, LOC100507009, AKIRIN2-AS1,
AGER, DDB1, ERAL1, PHC1, KIRREL1, PAX4, ADCY9, KNL1, PDGFRA, CNOT7, COPE, IGFBP1, OPRM1, PRPSAP2, CD24, NTRK2, CCDC7, ATP6V0A1, BBIP1

Down-regulated or lower (186):
ACAA1, ACAT1, ACTB, ACTL7A, ADORA1, ADSL, AICDA, AKAP13, AKT3, ALOX12, ANK1, ANKHD1, ANKLE2, ANKRD36BP2, ANXA5, AOC4P, APOC1, APOC2, APPBP2, AQP3, ARHGAP25, ARHGAP28, ARHGAP32, ARHGAP44, ARHGEF40,
ARL1, ARSB, ASB1, ASGR1, ATG3, ATP6V0A1, ATP6V1E1, ATP8B4, ATRN, AUH, AURKA, BABAM2, BACH1, BATF, BBS9, BCAT2, BMP2, BMS1, BRD4, BSPRY, CA12, CASKIN2, CASP3, CBFB, CCDC85C,
CCHCR1, CCNT2, CCT8, CD63, CDC37, CDH1, CDKN1C, CENPC, CEP112, CEP131, CHIC2, CHTOP, CLEC16A, CLPTM1, CMPK1, CNIH1, COL9A2, COPB2, COPS7A, CPNE3, CPNE6, CPSF1, CROCC, CRY1, CRYZL1,
CSN3, CSNK1A1, CTF1, CTSD, CUL9, CYB5A, CYLD, CYP27B1, CYP7B1, DAGLA, DCLK2, DDX19A, DEGS1, DEPDC5, DHX34, DIAPH1, DMAC2L, DNAI2, DNM1, DOK5, DPP6, DSG2, DYNLL1, EDNRB, EED,
EIF2B1, ELAVL1, EML3, ENY2, ESR1, EZH1, FAM13A, FAM222B, FBXW12, FKBP4, FKSG49, GABRA4, GAD1, GARRE1, GFER, GFPT1, GGA1, GGTLC2, GJB1, GK, GNA12, GNAS, GOSR2, GPR135, GPX7,
GRIN2C, GUCA1A, GULP1, H2BC9, HAND2, HEG1, HEMK1, HIF1AN, HOPX, HOXD10, HR, HROB, HTATSF1, IL6, INPP1, IQGAP1, JMJD6, KHDC4, KLF9, LIPA, LPGAT1, MAP2K5, MELK, MNAT1, MOK,
MROH7, MYRF, NOSIP, NREP, NUP93, NUS1P3, NUSAP1, OPLAH, P4HTM, PAX8, PCM1, PHGDH, PLAAT1, PLSCR3, PLXND1, PSMD2, PSME2, PTPRK, PUM2, RAB3GAP1, RALA, RECK, RFX5, RPN1, SESN1,
SKIC2, SLC25A14, SOX11, SPAG7, SQOR, STAT5B, TERF2IP, TRIB3, TUBB6, TWF2, YJU2

Gene set: CPC006 HT29 6H-BRD-K49371609-0.09
